Organism: Homo sapiens
Source: Enrichr library LINCS L1000 Chem Pert
Set type: genes differentially expressed after treatment with a drug or compound
Resource: https://clue.io/

Up-regulated or higher (102):
AAGAB ADGRE5 AGL AHR AKIRIN2-AS1 AKR1A1 AKR1C3 ALDH3A2 ANAPC5 ANGPT2 ARHGAP28 ARIH2 ARSD ASB4 ATP11B ATP2B3 AURKA CCHCR1 CDK10 CEP68 CLCNKB CLU CNOT6 COIL COPZ1
CRIPT CTSE CXCR5 CYP2R1 DDR1 DDX31 DIPK2B DNMT1 DSN1 EAF2 ECEL1 ELAVL2 ENSA EPHA3 EPS8 FAM149A GABPB1 GAPVD1 GNB1 GYG2 HDGFL3 HGD HRH3 IFT122 IGFALS
INF2 ING1 INO80B ITGB3 KAT7 KCND3 KHDRBS3 KIAA0319 KPNB1 LHCGR LIMS1 MAP2K2 MEIS3P1 MIA2 MT1G MTMR7 NBR1 NCR3 NEMP1 NPBWR2 NPM1 NPM3 NR0B2 NR2F6 NRG1
NRXN2 OASL OAT OGFOD1 OR10J1 OSBPL7 PLEKHH3 PMP22 PMPCA PNLIPRP2 PPARG PRY PSORS1C2 PYCR3 RARB RASGRP2 SFRP1 ST3GAL6 TADA3 TAF7L TAPBPL TBC1D1 TG TMEM144 XK
XPNPEP2 ZNF365

Down-regulated or lower (52):
- ABCG1 (ATP binding cassette subfamily G member 1)
- ABHD5 (abhydrolase domain containing 5, lysophosphatidic acid acyltransferase)
- ADGRB1 (adhesion G protein-coupled receptor B1)
- AFF1 (ALF transcription elongation factor 1)
- ANO10 (anoctamin 10)
- AP3S2 (adaptor related protein complex 3 subunit sigma 2)
- ATXN1 (ataxin 1)
- BAHD1 (bromo adjacent homology domain containing 1)
- CACFD1 (calcium channel flower domain containing 1)
- CADM4 (cell adhesion molecule 4)
- CALHM2 (calcium homeostasis modulator family member 2)
- CALM3 (calmodulin 3)
- CANX (calnexin)
- CAPNS1 (calpain small subunit 1)
- CAPRIN1 (cell cycle associated protein 1)
- CCR3 (C-C motif chemokine receptor 3)
- CD33 (CD33 molecule)
- CD44 (CD44 molecule (IN blood group))
- CDK16 (cyclin dependent kinase 16)
- CEP104 (centrosomal protein 104)
- CES2 (carboxylesterase 2)
- CHD5 (chromodomain helicase DNA binding protein 5)
- CHM (CHM Rab escort protein)
- CRYGB (crystallin gamma B)
- CRYGC (crystallin gamma C)
- DKC1 (dyskerin pseudouridine synthase 1)
- DOK4 (docking protein 4)
- DSP (desmoplakin)
- EFCAB11 (EF-hand calcium binding domain 11)
- ELK4 (ETS transcription factor ELK4)
- EPAS1 (endothelial PAS domain protein 1)
- FAM131B (family with sequence similarity 131 member B)
- FAM163A (family with sequence similarity 163 member A)
- FLJ42627 (uncharacterized LOC645644)
- GABBR2 (gamma-aminobutyric acid type B receptor subunit 2)
- GMPPA (GDP-mannose pyrophosphorylase A)
- H2AZ1 (H2A.Z variant histone 1)
- HS3ST1 (heparan sulfate-glucosamine 3-sulfotransferase 1)
- HSP90AB1 (heat shock protein 90 alpha family class B member 1)
- HYAL4 (hyaluronidase 4)
- IGFBP3 (insulin like growth factor binding protein 3)
- METTL4 (methyltransferase 4, N6-adenosine)
- NFIB (nuclear factor I B)
- NPY (neuropeptide Y)
- OGDH (oxoglutarate dehydrogenase)
- PTPRK (protein tyrosine phosphatase receptor type K)
- RASA1 (RAS p21 protein activator 1)
- RECK (reversion inducing cysteine rich protein with kazal motifs)
- RPAP1 (RNA polymerase II associated protein 1)
- SESN1 (sestrin 1)
- TMEM109 (transmembrane protein 109)
- ZDHHC11 (zDHHC palmitoyltransferase 11)

Gene set: CPC006 NCIH596 6H-parbendazole-0.31
